Organism: Homo sapiens
Source: Harmonizome dataset LINCS L1000 CMAP CRISPR Knockout Consensus Signatures
Set type: gene perturbation
Association: gene-gene associations by differential expression of gene A following perturbation of gene B
Measurement: gene expression by L1000 assay

Increased expression (249):
XIC CXCL12 CXCL8 IMPDH2 PEG3 MBD1 CLC S100A7 PLAT JMJD6 HSPA8 STK10 LGALS13 S100P MRPS16 CCN2 PRG2 SYNM MS4A3 ZDHHC6 CXCL1 IRS2 SFRP1 HMGA1 ATF3
GOLGA8A HOXC6 DAXX BASP1 SAMD4A ABLIM1 AKAP12 MPO CALML5 CTSG CLEC11A MCAM MTUS1 PDGFRA CDC20 NVL MME SCGB2A2 GREM1 CRISP3 PI3 TUBB6 DEFA4 LRIG1 SLC43A3
C7 ELANE ADAMTS5 SERPINB4 RUNX3 NPIPB3 NR5A1 PLK2 S100A9 PDLIM5 PRKCA KRT7 EGR3 MARCKS ZC3H12A GOLM1 PPIF BTG3 NPTX2 SCUBE2 GALNT6 CLIC5 LCN2 TFRC HOXB2
MPDZ SLPI HBEGF PITX3 PIK3CD TARP FABP4 GRAMD1C ATIC BEX3 CEP15 SLC25A37 TFAP2C WT1 FBL PDZD2 TCN1 PDE4B DNAJA3 IFRD2 MPHOSPH8 MTA1 RNASE2 MAGEA3 NOLC1
AZU1 GABRP NPM1 TWIST1 VIM ASCL1 ANXA1 MYBL2 PLCE1 MATN2 BCL2A1 MSL1 IGF1 MAFF EPRS1 PRTN3 CXCL6 CLGN MLH1 CD40 RBM5 MCM2 EXOSC8 S100A12 ABCA8
CAPN2 ATP5MC2 PTGER2 AMIGO2 PTPRE NXF1 C1orf115 MYH10 NOP56 RGCC MCM4 PCGF2 SCGB2A1 AHCY ISLR NES HSPD1 RPL10 PPRC1 MLPH SETD5 LY6D TM4SF4 GAPDH TFDP1
HNRNPA1 ANK2 EDN3 RRP12 LAMP5 EIF4B SRSF6 TNIK THBS1 TUFM MSLN SUSD4 TCEAL9 TBX3 HOMER1 PKD1P1 OLFML3 CA2 DNAJC9 SNHG32 TRIP6 HSP90AB1 PLAUR CADPS2 GULP1
PBX1 CRK EEF1A2 HELLS HSPA2 POPDC3 CEACAM8 PHGDH TMC5 EIF6 BAMBI IER5 IARS1 PRKDC HNRNPF PRKD1 BPI DNAJC12 NPIPA1 TPBG GRAMD2B RRAD CTNND1 PFKM CFAP20
ARNT2 RASSF2 VCL GTSE1 SORBS3 TCEAL2 DKK1 RBMS1 PDE8B ZCCHC24 CDR2L PABPC4 KLHL27 FOXL2 NID1 HSPA5 NAP1L1 DDX3X RGS1 ABCA12 DLG5 ACTN1 COLEC11 PRNP NDC1
KIF14 ITGB3 TMCO6 ALDH1A3 LHFPL6 MDK HOXB7 AZIN1 HSPA9 TAF1D KLK10 PEG10 PITX1 TUBB2A RBM39 APOD MAMLD1 SLC23A2 MUC4 ALCAM MRC2 WWC2 BRINP3 INAVA

Decreased expression (249):
CASP2, RPS4Y1, PCP4, MAP7, KDM5D, GLUL, TPSAB1, EIF1AY, FGFR3, AKR1C3, TXNIP, HOPX, SELENOP, TGFBI, EIF5A, CTSZ, CLU, ADM, CNOT4, IFI6, SNX10, SIRT3, FUCA1, TPD52L1, IGFBP5,
CST3, SYNGR3, AKR1C2, PHACTR2, AQP1, AKR1C1, SFTPA2, ZIC1, IFITM1, FOLR1, PAX6, ELN, BAD, HPN, SFTPC, AUTS2, SLC25A14, NDRG1, COXFA4L2, COBLL1, PERP, AGT, DHDDS, CADM1, SV2B,
DEPTOR, PLA2G2A, AMACR, RNF43, FKBP1B, COMMD8, IGFBP6, MAN2A1, GNG10, NUPR1, BTF3P11, CA12, SPINK2, ADAMTS1, GSTT1, FXYD2, SFTPB, LRRC17, TMEM158, APLP2, USP7, PPP1R3C, ST18, EREG, QDPR,
CD9, MB, TMEM176A, CD99, TMT1A, CYBA, SFTPD, HLA-DQA1, HEBP2, STC1, EFR3A, ADAM28, CRYL1, APOBEC3G, RNF167, TMEM176B, SSBP2, VSNL1, GCLC, SUV39H1, ATP6V0E1, SERINC5, ANGPTL4, GPX3, F2RL1,
CHMP6, DSP, TAX1BP3, CD244, GPX2, CLEC3B, RIDA, ARHGEF3, TNFRSF12A, RNF128, CTSH, PLAGL1, RGS17, S100A4, FBXL5, TATDN2, SCGB1A1, BSG, WDR91, POLB, MN1, DCLK1, STC2, GNAO1, PLAAT4,
SRD5A1, CCN3, HNRNPL, AHR, TLR2, HDDC2, HILPDA, GAS7, CACNA1A, GPNMB, SLA, IFITM2, RWDD1, SNX11, CD84, ARPC4, NFIC, NOTCH3, RBPMS, PDPK1, E2F2, GALNT1, SLC17A3, SERPING1, RBM47,
SPTSSA, SH3BGRL3, KIAA0513, LRP2, STK39, SMYD3, YWHAH, IDO1, NRCAM, WFDC2, LGALS2, ATP6V0E2, MARCHF2, RDH11, SLC47A1, AP3S1, NPY, CYFIP2, DCPH1, STK38L, ZNF124, VSIG4, MPP1, PMEPA1, EGFL6,
FAM162A, RBX1, MAN1A1, ACSM5, PAPSS1, CAMK1, NPC2, H1-2, POLR2D, ABHD6, IFI30, RIT1, ALDH8A1, NRN1, CRYM, SEPTIN10, ASAH1, COMMD3, ARHGEF12, CDH3, MPC2, FRYL, TRAPPC3, ARB2A, ATP6V1F,
NCKAP1L, GLRX, TFF3, DDX3Y, CHKB, ZNF226, NOX1, ZBTB16, TMEM70, CTNNB1, CNPPD1, PLOD2, TTR, FNBP1L, TES, WASL, GPI, ACTB, BCAT2, CPB1, FKBP5, CCNG2, CACNA2D2, ALDH2, AKAP7,
C4BPA, CD1E, BBOX1, RAB8A, ATP8A1, C1QB, BPGM, TMEM14A, SH3BP4, RAB6A, H2BC5, MXD4, SERPIND1, PPL, SLC27A2, NUTF2, C2, THOC7, COMP, SERPINA3, EPHB2, CST4, MSRB2, TSPO

Gene list: SOX10
SRY (sex determining region Y)-box 10. This gene encodes a member of the SOX (SRY-related HMG-box) family of transcription factors involved in the regulation of embryonic development and in the determination of the cell fate. The encoded protein may act as a transcriptional activator after forming a protein complex with other proteins. This protein acts as a nucleocytoplasmic shuttle protein and is important for neural crest and peripheral nervous system development. Mutations in this gene are associated with Waardenburg-Shah and Waardenburg-Hirschsprung disease. [provided by RefSeq, Jul 2008] (NCBI Entrez Gene Database, 6663)
Link: https://ncbi.nlm.nih.gov/gene/6663
